Gene list: LJP009 MCF7 24H-PD-0325901-0.37
Species: Homo sapiens
Database: Enrichr library LINCS L1000 Chem Pert
Set type: genes differentially expressed after treatment with a drug or compound
Resource: https://clue.io/

Up-regulated or higher (56):
CDC42, UQCRH, UGCG, ZMYM2, EXOSC4, FABP4, LOC100505650, SERPINA3, APOD, ISOC1, ESR1, AMDHD2, GPER1, AIM2, PSPC1, RHOQ, HBD, LDLR, ATP2B4, STOM, SRGN, HP, CD36, GREB1, ACSL1,
IFI6, SEC22B, TBC1D9, ADH1B, STC1, GSN, GATA3, SCD, RTL8C, SRPX, PALMD, TNFRSF21, GHR, DNAJB2, CLU, P4HTM, SLC39A6, NRIP1, FUT8, SOX4, HEBP1, MECOM, LRRC41, NFIB, H2BC12,
SLC6A14, H3C10, AGTR1, ABCC5, KLK11, GRIA2

Down-regulated or lower (62):
KLF4, CSRP2, CDC20, CHAC1, PTPRC, FGFR3, SERPINE2, FCGBP, CBR3, FXYD5, CRELD2, THBS2, TOMM34, PSD3, ITM2A, PTCH1, GBP1, CDH11, CCN1, CXCL10, SCNN1A, AKR1B10, ZNF589, TSPAN8, IGL,
PITX1, DUSP4, POLR2I, CX3CR1, PRSS3, NLRP2, TARBP1, COL10A1, GPX2, EGR1, GJA1, FBXL12, FZD7, ALOX5, CEACAM6, H4C3, UCHL1, COL1A2, F3, ASAH1, HTRA1, MN1, AUTS2, COL11A1, VCAM1,
TGFB1, PLAGL1, TIMP3, PRSS23, CXCL9, PEG10, ITGB5, AEBP1, FST, CEBPG, TNS3, COL8A2
